Organism: Rattus norvegicus
Source: Enrichr library DrugMatrix
Set type: genes differentially expressed in rat or human cells and tissues after a compound
Resource: https://ntp.niehs.nih.gov/drugmatrix/

Up-regulated or higher (376):
Acaa2, Acta1, Acta2, Acyp1, Adora3, Alb, Alox15, Alox5ap, Ankrd13c, Anxa1, Ap1s2, Apoa1, Apoc1, Araf, Arf4, Arl8a, Arl8b, Arpp21, Arrb2, Asb8, Atosb, Atp1b3, Atp2b1, Atp5f1a, Atp5f1c,
Atp5mc1, Atp5pb, Atp5po, Atp6v1f, Baat, Banf1, Bcas2, Bin1, Blzf1, Bpgm, Bri3, Btrc, Bzw2, C1h9orf40, C1qc, C5ar1, Ca2, Cavin2, Cbx5, Ccl6, Ccna2, Ccni, Ccr1, Cd1d1, Cd36,
Cd44, Cd48, Cd53, Cd63, Cd74, Cdc25b, Cdc42, Cdc42ep3, Cdca4, Cdk1, Cdkn3, Cdr2, Ceacam1, Cept1, Cfl1, Chd4, Chordc1, Cib1, Cic, Cks2, Clcn1, Clta, Cltc, Cox5a, Cox7b,
Cpa3, Cpeb4, Creg1, Cs, Csrp1, Cstb, Ctbp1, Ctla2a, Ctsh, Cyb5a, Cycs, Cyp51, Dazap1, Dclre1a, Ddx27, Ddx42, Ddx6, Dennd5a, Diaph1, Dnaja2, Dnajc8, Dnajc9, Dnd1, Dstn, Dusp11,
Dusp7, Dync1i2, Dync1li2, Eef1e1, Eif3a, Eif4e2, Emb, Ermp1, Esd, Ethe1, Ewsr1, Fam111a, Fam117a, Fam76a, Farsb, Fcmr, Fech, Fgl2, Fhl1, Fmnl1, Fxyd2, G0s2, G3bp2, Gabarap, Gadd45a,
Gc, Gch1, Gclm, Gdi2, Ghdc, Gins1, Glod5, Glul, Gpsm3, Gspt1, Gstp1, Gtf2h5, Gypc, Hemgn, Hipk1, Hk1, Hmbs, Hmga2, Hmgb1, Hmgb2, Hmox1, Hnrnpa1, Hnrnpf, Hnrnpk, Hp,
Hrg, Hrh3, Hsbp1, Hspe1, Hypk, Ibsp, Id2, Inpp5b, Irf7, Isca1, Itgb2, Jagn1, Krcc1, Lage3, Lamp2, Larp4b, Lbr, Ldhal1, Lgals3, Lgals3bp, Lig1, Lilrb4, Llph-ps1, LOC100910973, LOC120101643,
LOC120102456, LOC498277, LOC682398, Lyl1, Lypla2, Lyz2, Mdh2, Memo1, Mfn2, Mgat3, Mgmt, Mgst1, Mier1, Mki67, Mknk1, Mkrn1, Mmp14, Mmp2, Mob2, Mrfap1, Mrpl43, Mrpl53, Mrps11, Mthfd2, Myl11,
Nap1l1, Ndufa5, Ndufb10, Ndufb11, Ndufb5, Ndufb8, Nek9, Nfe2, Nfe2l2, Nin, Ninj1, Nipsnap3a, Nkg7, Nlgn2, Nme1, Nme2, Nop10, Npm1, Nptxr, Npy, Nudt4, Nxt1, Oas1k, Oser1, P4hb,
Pabir1, Pacc1, Pcbp1, Pdcd6, Pdia3, Pecr, Pgam1, Pias1, Pip4k2a, Pip5k1b, Plbd1, Plcl2, Polr2f, Pom121, Pon2, Popdc2, Ppm1a, Ppp1cb, Ppp1r9b, Prex1, Prf1, Prim1, Psenen, Psma1, Psma2,
Psma4, Psma6, Psmb4, Psmb9, Psme1, Psme2, Ptpa, Ptprc, Pts, Pycard, Qki, Rab11a, Rab21, Rab28, Rab5if, Raly, Ran, Rb1, Rbm18, Rbm3, Rilpl2, Rnase4, Rnasek, Rnasel, Rnaset2,
Rnf10, Rnf187, Rnf5, Rock2, Rpia, Rpl10, Rpl10a, Rpl29, Rpl35a, Rpl6, Rpp14, Rps11, Rps17, Rps5, Rps7-ps20, Rps8, Rpsa, Rraga, Rsad2, RT1-Da, RT1-DMb, S100a4, Scamp2, Scn4a, Sdcbp,
Sdf4, Sec11a, Sec11c, Sec31a, Selenof, Sh3bgrl3, Skap2, Slc40a1, Slu7, Smap2, Smim14, Smox, Smpdl3a, Snrnp200, Snrpb, Snrpel1, Snw1, Snx3, Sod2, Xdh, Src, Srgn, Srrm2, St3gal5, Stip1,
Stmp1, Stx7, Swi5, Syne1, Tacc3, Tacr1, Tagln2, Taldo1, Tarbp2, Tceal8, Tcp11l2, Tfrc, Timm23, Tk1, Tmcc2, Tmed2, Tnfsf13, Tnni2, Tomm20, Top1, Tpm2, Tpm4, Tpt1, Trak2, Trappc1,
Tsc22d4, Tspan8, Tuba1b, Uba3, Ube2b, Ubxn6, Ucp2, Uqcrh, Urah, Urod, Usp7, Vdac3, Vim, Vmp1, Vps51, Vsir, Vwf, Wdr13, Xpo1, Ybx3, Ypel4, Ywhae, Zfp598, Zfp638, Zmat2,
Zranb2

Down-regulated or lower (224):
Acp5, Actl6a, Aif1, Anapc11, Anp32e, Ap2m1, Arap1, Arl5c, Atp5mc2, Atp5mc3, Bloc1s2, Brpf1, Cdip1, Cdkn2c, Cdv3l1, Cep85, Cggbp1, Ckap5, Clns1a, Cnn2, Cnot8, Cnot9, Cnp, Cnppd1, Col1a1,
Cops4, Cops9, Copz1, Ctdsp1, Cuta, Cxxc5, Cyb561a3, Dapk1, Dennd4b, Derl1, Dhrs1, Dhrs11, Dpp4, Dut, Ebf1, Eif2s1, Eif3g, Eif3h, Eif5, Emc10, Emc6, Emg1, Erp29, Etnk1, Fam120a,
Fancd2, Fbl, Fcna, Fen1, Flna, Fth1, Gars1, Gda, Git2, Glcci1, Gmfg, Gnb1, Gripap1, Gtf2b, Gtpbp2, H1f0, Haus4, Hbs1l, HIST1H4B, Hmgn1, Hmgn3, Hnrnpm, Hspa5, Hspa8, Ints14,
Ip6k1, Itm2c, Itpa, Jade1, Jchain, Kansl2, Kcnn4, Kel, Pnp, Lamp1, Laptm5, Ldha, Lig4, LOC366772, LOC685548, Lrg1, Lsm14a, Lsm8, Lsp1, Ltap1, Lyar, Macroh2a1, Mbd3, Mesd, Mmp9,
Mogs, Mpp1, Mrpl28, Mrpl45, Mrpl9, Msl2, Mta2, Myh9, Nap1l4, Nedd8, Cbfb, Nop53, Nsmaf, Nsun2, Nudt16l1, Nup210, Ostf1, Pan3, Papss1, Paxx, Pgap6, Pgls, Phb2, Pik3cd, Pitpnb,
Pkib, Plac8, Pmpca, Polr1h, Polr2c, Polr2g, Ppa1, Ppp1cc, Ppp1r18, Prdx2, Prpf4b, Prpf6, Prph, Prps1, Psma5, Psmb3, Psmb7, Psmd13, Psme4, Ptcd3, Ptp4a3, Ptpn18, Ptprj, Puf60, Ralgps2,
Rbm10, Rexo2, Rfc1, RGD1561181, Rgs2, Rheb, Rnpep, Rnps1, Rpl12, Rpl23, Rpl32, Rpl39, Rps10, Rps15, Rps19, Rps3a, Rps6, S100a9, Sae1, Samm50, Sdf2l1, Serbp1, Serf2, Serp1, Sf3b2,
Sit1, Smad5, Smco4, Sparc, Spc24, Spcs3, Sptbn1, Srd5a3, Srsf3, Srsf5, Stmn1, Stt3b, Sub1, Sumo3, Supt16h, Syk, Tardbp, Tbca, Tbce, Tcp1, Tln1, Tmed9, Tmem14c, Tmem223, Tmem256,
Tmem50a, Tmpo, Tnpo3, Tor1aip1, Trappc2l, Trim28, Tubb4b, Tubb5, Txn1, Txnip, Tyrobp, Uba2, Ube2z, Ubl4a, Ubqln4, Unc93b1, Use1, Usp3, Xpo7, Ypel3, Zfand6, Zfp36l1, Zfp36l2, Zfx

Gene set: Carboplatin-14 mg/kg in Saline-Rat-Bone marrow-3d
